Meloxicam_NCI-H2347
Homo sapiens, Harmonizome dataset Tahoe Therapeutics Tahoe 100M Perturbation Atlas

Meloxicam perturbation in NCI-H2347 cell line (Tahoe Therapeutics)

Set type: drug perturbation
Association: gene-drug perturbation associations by differential expression of gene following drug perturbation
Measurement: gene expression by RNA-seq

Increased expression (100):
- HSP90AB1 (heat shock protein 90 alpha family class B member 1)
- HSPA5 (heat shock protein family A (Hsp70) member 5)
- PLEC (plectin)
- HNRNPH1 (heterogeneous nuclear ribonucleoprotein H1)
- HNRNPA2B1 (heterogeneous nuclear ribonucleoprotein A2/B1)
- ERRFI1 (ERBB receptor feedback inhibitor 1)
- ARRDC3 (arrestin domain containing 3)
- NPM1 (nucleophosmin 1)
- DDIT4 (DNA damage inducible transcript 4)
- MYH9 (myosin heavy chain 9)
- DCBLD2 (discoidin, CUB and LCCL domain containing 2)
- HNRNPA1 (heterogeneous nuclear ribonucleoprotein A1)
- MAL2 (mal, T cell differentiation protein 2)
- HMGB2 (high mobility group box 2)
- FN1 (fibronectin 1)
- DSCAM (DS cell adhesion molecule)
- PCBP2 (poly(rC) binding protein 2)
- TXNRD1 (thioredoxin reductase 1)
- CTNNB1 (catenin beta 1)
- ASPH (aspartate beta-hydroxylase)
- PPP1R15A (protein phosphatase 1 regulatory subunit 15A)
- TPM3 (tropomyosin 3)
- RPL3 (ribosomal protein L3)
- EEF2 (eukaryotic translation elongation factor 2)
- PLAU (plasminogen activator, urokinase)
- LDHA (lactate dehydrogenase A)
- PEG10 (paternally expressed 10)
- SREK1 (splicing regulatory glutamic acid and lysine rich protein 1)
- FUBP1 (far upstream element binding protein 1)
- YTHDC1 (YTH N6-methyladenosine RNA binding protein C1)
- FXR1 (FMR1 autosomal homolog 1)
- ANXA1 (annexin A1)
- CALM2 (calmodulin 2)
- HSPA8 (heat shock protein family A (Hsp70) member 8)
- CHD1 (chromodomain helicase DNA binding protein 1)
- TNIP1 (TNFAIP3 interacting protein 1)
- RYBP (RING1 and YY1 binding protein)
- KDM3A (lysine demethylase 3A)
- XPO1 (exportin 1)
- SPTBN1 (spectrin beta, non-erythrocytic 1)
- DDX3X (DEAD-box helicase 3 X-linked)
- ELL2 (elongation factor for RNA polymerase II 2)
- HSP90B1 (heat shock protein 90 beta family member 1)
- EIF4G1 (eukaryotic translation initiation factor 4 gamma 1)
- NAMPT (nicotinamide phosphoribosyltransferase)
- SOD2 (superoxide dismutase 2)
- EREG (epiregulin)
- HNRNPH3 (heterogeneous nuclear ribonucleoprotein H3)
- CANX (calnexin)
- CAPN2 (calpain 2)
- FLNA (filamin A)
- HSPD1 (heat shock protein family D (Hsp60) member 1)
- DSPP (dentin sialophosphoprotein)
- HNRNPU (heterogeneous nuclear ribonucleoprotein U)
- ANXA5 (annexin A5)
- HNRNPA3 (heterogeneous nuclear ribonucleoprotein A3)
- NFKBIZ (NFKB inhibitor zeta)
- EIF3A (eukaryotic translation initiation factor 3 subunit A)
- TOP2B (DNA topoisomerase II beta)
- ATP2B1 (ATPase plasma membrane Ca2+ transporting 1)
- EIF4A2 (eukaryotic translation initiation factor 4A2)
- SDC4 (syndecan 4)
- DYRK1A (dual specificity tyrosine phosphorylation regulated kinase 1A)
- CCNL1 (cyclin L1)
- IRF6 (interferon regulatory factor 6)
- PSMD2 (proteasome 26S subunit ubiquitin receptor, non-ATPase 2)
- OAZ1 (ornithine decarboxylase antizyme 1)
- WNK1 (WNK lysine deficient protein kinase 1)
- MCL1 (MCL1 apoptosis regulator, BCL2 family member)
- ELF3 (E74 like ETS transcription factor 3)
- NFKBIA (NFKB inhibitor alpha)
- SUPT5H (SPT5 homolog, DSIF elongation factor subunit)
- AP2M1 (adaptor related protein complex 2 subunit mu 1)
- NUMA1 (nuclear mitotic apparatus protein 1)
- AHDC1 (AT-hook DNA binding motif containing 1)
- HNRNPDL (heterogeneous nuclear ribonucleoprotein D like)
- IRF2BP2 (interferon regulatory factor 2 binding protein 2)
- G2E3 (G2/M-phase specific E3 ubiquitin protein ligase)
- WDR36 (WD repeat domain 36)
- CLIP4 (CAP-Gly domain containing linker protein family member 4)
- BRD2 (bromodomain containing 2)
- GLS2 (glutaminase 2)
- MSMO1 (methylsterol monooxygenase 1)
- H1-4 (H1.4 linker histone, cluster member)
- NUP58 (nucleoporin 58)
- ECT2 (epithelial cell transforming 2)
- SLC3A2 (solute carrier family 3 member 2)
- MBNL1 (muscleblind like splicing regulator 1)
- CCNY (cyclin Y)
- CCT5 (chaperonin containing TCP1 subunit 5)
- TGFBR2 (transforming growth factor beta receptor 2)
- MATR3 (matrin 3)
- FHIP1A (FHF complex subunit HOOK interacting protein 1A)
- RBBP7 (RB binding protein 7, chromatin remodeling factor)
- HLTF (helicase like transcription factor)
- CTNNA1 (catenin alpha 1)
- CAPZA2 (capping actin protein of muscle Z-line subunit alpha 2)
- EEF1A1 (eukaryotic translation elongation factor 1 alpha 1)
- SFPQ (splicing factor proline and glutamine rich)
- TNPO1 (transportin 1)

Decreased expression (100):
GAPDH TMSB10 FTL ACTG1 PTMA IFI27 LPP POTEF ISG15 RPL35A RPL34 RPLP1 S100A10 IFI6 FBXO32 S100A6 RPLP2 TPT1 LIMCH1 RPS8 RPS23 IFITM3 RPS19 HLA-B RPS29
IFITM1 PARP14 RPS6 FTH1 RPL8 CSTB RPS25 IGFBP3 MDK EIF1 HMGA1 LY6E RPS13 RPL32 S100A9 SOX4 RPS27 P4HA1 IFI16 MT2A RPL12 RPL28 HLA-A WSB1 RNF213
ENO2 PABPC1 RPS14 ARID4B RPL37 RPL23 RPL19 P4HB RPS21 RPL37A HSPB1 RACK1 TRIO MX2 RPL31 RPL36 EXT1 CD2AP SAMD4A RPS16 KDM5B SMURF1 FNDC3B ITGA2 RPL9
STAT1 RAB7A TOP1 RPS17 ZSWIM6 ALCAM EFNA5 RPL15 BASP1 PPDPF HERC5 RPS27A SQSTM1 NPEPPS RBM47 GNAS RPS3 ADAR NAV2 TMSB4X MYO6 LAMB3 MYO1E MAP3K13 COXFA4L3
